napelline-6824
Homo sapiens, Harmonizome dataset CMAP Signatures of Differentially Expressed Genes for Small Molecules

Set type: small molecule perturbation
Association: gene-small molecule associations by differential expression of gene following small molecule perturbation
Measurement: gene expression by microarray

Increased expression (98):
BRD4 APOM WDTC1 DSC3 FLOT1 CTSZ GYG2 SERHL2 KRT6B ESRRA GRK2 COL1A1 PDE4DIP SIGLEC8 ATP11A SDHB HTR4 MCF2L2 GLIPR1 ZNF682 GFOD3P TUBA4B EGF WHRN RASL11B
CNN1 OTOR CHAT GRIK5 KIT CSF1 IGHG1 ZZEF1 NUDT18 WNT6 MOB3B PCNX1 NRAP ASB1 ELP6 MYL4 PHLPP2 FBN1 RPLP2 PRDX2 SLC43A1 RCBTB2 GPER1 LIN7A SCAPER
ERAP1 RNF208 PITPNM1 LRRC8B EPHX2 CEBPD CKMT2 LPCAT4 DBT AEBP1 LDLR E2F5 SRPK2 RIF1 MAN1A2 GRM1 WNT16 GAD1 PPFIBP2 GRPR AJAP1 KCNJ13 ZNF484 KLF13 CACNG1
AGFG2 CYP2C9 APLP1 KCNN2 QSER1 NTRK3 ZNF518A SYT11 ZBTB18 KCNA3 SPTB TNFRSF25 PDZK1IP1 PRKCE SNCA CASP1 POFUT1 KCNMA1 FGF6 RB1 NFKBIB ARAP1 ELAVL3

Decreased expression (100):
- ACAD10 (acyl-CoA dehydrogenase family member 10)
- ARRB1 (arrestin beta 1)
- BMERB1 (bMERB domain containing 1)
- BPGM (bisphosphoglycerate mutase)
- CAMK1D (calcium/calmodulin dependent protein kinase ID)
- CARD8 (caspase recruitment domain family member 8)
- CCDC121 (coiled-coil domain containing 121)
- CCDC85C (coiled-coil domain containing 85C)
- CDK3 (cyclin dependent kinase 3)
- CDKL3 (cyclin dependent kinase like 3)
- CEP72 (centrosomal protein 72)
- CIC (capicua transcriptional repressor)
- CLDND1 (claudin domain containing 1)
- CRIP1 (cysteine rich protein 1)
- CUL9 (cullin 9)
- CXADR (CXADR cell adhesion molecule)
- DBNDD1 (dysbindin domain containing 1)
- DNAJA4 (DnaJ heat shock protein family (Hsp40) member A4)
- DSCAM (DS cell adhesion molecule)
- DYRK3 (dual specificity tyrosine phosphorylation regulated kinase 3)
- DZANK1 (double zinc ribbon and ankyrin repeat domains 1)
- EGFL7 (EGF like domain multiple 7)
- EIF5A2 (eukaryotic translation initiation factor 5A2)
- ENTPD5 (ectonucleoside triphosphate diphosphohydrolase 5)
- FAM169A (family with sequence similarity 169 member A)
- FBXL4 (F-box and leucine rich repeat protein 4)
- FLRT3 (fibronectin leucine rich transmembrane protein 3)
- FOXJ2 (forkhead box J2)
- GAMT (guanidinoacetate N-methyltransferase)
- GNG4 (G protein subunit gamma 4)
- GSTT4 (glutathione S-transferase theta 4)
- GTF2A1 (general transcription factor IIA subunit 1)
- H4C4 (H4 clustered histone 4)
- HPSE (heparanase)
- IFI27 (interferon alpha inducible protein 27)
- IFIT1 (interferon induced protein with tetratricopeptide repeats 1)
- IFT54 (intraflagellar transport 54)
- IGSF1 (immunoglobulin superfamily member 1)
- IL4R (interleukin 4 receptor)
- IRAK4 (interleukin 1 receptor associated kinase 4)
- LIG4 (DNA ligase 4)
- LOC729164
- LRRC20 (leucine rich repeat containing 20)
- LYRM9 (LYR motif containing 9)
- LZTR1 (leucine zipper like post translational regulator 1)
- MFAP2 (microfibril associated protein 2)
- MICAL1 (microtubule associated monooxygenase, calponin and LIM domain containing 1)
- MPP3 (MAGUK p55 scaffold protein 3)
- MUL1 (mitochondrial E3 ubiquitin protein ligase 1)
- NECAB3 (N-terminal EF-hand calcium binding protein 3)
- NRGN (neurogranin)
- NRSN2 (neurensin 2)
- NT5DC3 (5'-nucleotidase domain containing 3)
- OR7E156P (olfactory receptor family 7 subfamily E member 156 pseudogene)
- PADI2 (peptidyl arginine deiminase 2)
- PADI3 (peptidyl arginine deiminase 3)
- PARG (poly(ADP-ribose) glycohydrolase)
- PCBP4 (poly(rC) binding protein 4)
- PGM1 (phosphoglucomutase 1)
- PLEKHG6 (pleckstrin homology and RhoGEF domain containing G6)
- PSG4 (pregnancy specific beta-1-glycoprotein 4)
- PTPN14 (protein tyrosine phosphatase non-receptor type 14)
- RAB3A (RAB3A, member RAS oncogene family)
- RAB3IL1 (RAB3A interacting protein like 1)
- RAD54L2 (RAD54 like 2)
- RALGPS2 (Ral GEF with PH domain and SH3 binding motif 2)
- RFNG (RFNG O-fucosylpeptide 3-beta-N-acetylglucosaminyltransferase)
- RFXAP (regulatory factor X associated protein)
- RIN1 (Ras and Rab interactor 1)
- RNF2 (ring finger protein 2)
- RPGR (retinitis pigmentosa GTPase regulator)
- RPL23AP7 (ribosomal protein L23a pseudogene 7)
- RPRM (reprimo, TP53 dependent G2 arrest mediator homolog)
- SAYSD1 (SAYSVFN motif domain containing 1)
- SDC3 (syndecan 3)
- SGTA (small glutamine rich tetratricopeptide repeat co-chaperone alpha)
- SIGLEC15 (sialic acid binding Ig like lectin 15)
- SLC9A5 (solute carrier family 9 member A5)
- SLC9A8 (solute carrier family 9 member A8)
- SMPD2 (sphingomyelin phosphodiesterase 2)
- STAG3L4 (STAG3 cohesin complex component like 4 (pseudogene))
- STX1A (syntaxin 1A)
- TAOK1 (TAO kinase 1)
- TCTN2 (tectonic family member 2)
- TENT5C (terminal nucleotidyltransferase 5C)
- TESK2 (testis associated actin remodelling kinase 2)
- TICAM1 (TIR domain containing adaptor molecule 1)
- TLR2 (toll like receptor 2)
- TM6SF1 (transmembrane 6 superfamily member 1)
- TMEM254 (transmembrane protein 254)
- TOM1 (target of myb1 membrane trafficking protein)
- TRAPPC11 (trafficking protein particle complex subunit 11)
- TRMT2A (tRNA methyltransferase 2A)
- TTC9 (tetratricopeptide repeat domain 9)
- TUT1 (terminal uridylyl transferase 1, U6 snRNA-specific)
- USB1 (U6 snRNA biogenesis phosphodiesterase 1)
- ZBTB48 (zinc finger and BTB domain containing 48)
- ZNF34 (zinc finger protein 34)
- ZNF37BP (zinc finger protein 37B, pseudogene)
- ZNF606 (zinc finger protein 606)
